# Myotonic Dystrophy Left Ventricles GSE67812

Organism: Homo sapiens
Source: Enrichr library RNA-Seq Disease Gene and Drug Signatures from GEO
Set type: genes differentially expressed between conditions of a GEO RNA-seq study
Resource: http://www.ncbi.nlm.nih.gov/geo/

Up-regulated or higher (497):
CD74, ABLIM1, TMSB10, TIMP1, HSPB7, ADAMTS1, MT2A, PSMC5, RPS7, IFI16, CCNL1, CRTAP, SELENOW, RPS9, GLUL, PSMC3, RPS19, VMP1, PKIG, RPS29, ATP1A3, SERPING1, IL33R, PRDX6, TLE5,
CCT7, NMRK2, PGAM2, HK1, PFDN5, S1PR1, SPRY1, CD151, IGKC, DPYSL2, YWHAE, NFKBIA, MYL3, ALDOA, EIF1, MT-ATP6, C4A, PSAP, DYNLL2, NUDC, RPS28, EIF3G, COL18A1, HLA-A, RPS21,
CFD, TGM2, TMEM176B, RPS3A, GPC1, MT-CO3, PNPLA2, SRSF5, BSG, PRDX2, ATN1, FOSL2, PNRC1, PARK7, UBB, RPL3L, STC1, SNTA1, DPP7, RP11-572P18, CFLAR, MT-ND3, RPL34, PLEKHM2, PPIB,
UBA52, TPT1, MTATP6P1, RPL21, BTG1, PHC2, TNS1, SLC44A2, RPLP1, NKX2-5, EIF4A1, VWF, MYOM2, MYOM3, MT-ND1, RPL7, CASQ1, RERE, SOCS3, CD81, EGFL7, PFN1, IFITM2, EIF3C, LRRC32,
NACA, RPS4X, C14orf180, FKBP8, AK1, RPL39, PEA15, COX5B, GSN, ABLIM3, APOE, SERPINA3, TSPAN18, RPLP0, C1S, PFKP, LDHA, RPL10, RPS8, PPIA, OBSL1, RPS27, RPL19, SQSTM1, RNASE1,
RPS2, HMGCS2, ILF3, TRIM28, PGK1, SBNO2, RPL36, HMGN2, STAT3, MAPKAPK3, NDUFS5, DAPK2, TNNC1, SFPQ, RPS3, RPL27, NFE2L1, RPL28, RPL6, ALDOC, NNMT, RPL8, ADAMTS4, VIM, GNAS,
NENF, LRPAP1, MACROH2A1, CCNI, RPS20, RAB1B, MTCO1P12, EEF1B2, CALM3, ECHDC2, PSMD2, GALNT17, PSMD4, ECH1, NDUFB10, MIDN, NDUFV1, RPL37A, RPLP2, RPL18, DNAJB2, CEBPD, NFIC, RPL36A, ATP1A1,
IGHG1, DCN, STAB1, SNRPN, THBS1, PTP4A3, S100A6, RPS25, COX7C, RPL23A, EEF1G, B2M, SERPINB6, TNFRSF1A, SLC41A1, RPL22, NDUFS8, CDH13, CDKN1A, GYPC, RPL12, ATP5MC2, ACADVL, ACSL1, JUNB,
CLTB, ALDH2, ACTG1, CISH, MT-CO2, ANXA11, PCBP2, HNRNPA1, ACTB, LGALS3, CTSD, CAPNS1, COX7A1, PRDX1, NME2, RPL5, RPL17, PBXIP1, UQCRC1, C6, ZNF358, ACACB, UBC, TPM2, RPS14,
GUK1, SLC2A3, C7, BAG6, RHOB, RPL41, FLOT1, SPARCL1, RPL26, C1QTNF1, MB, ACKR1, ARHGDIA, DES, ATP1A2, ACAA2, TNNT2, DAZAP2, APLP2, HADHB, RPS12, ADH1B, FHOD3, RPL11, COL4A2,
ST6GALNAC6, NAMPT, ADCY5, TPI1, MAT2A, RPL38, CYP1B1, ASS1, LRP1, NOMO1, MYL4, PLTP, RPL4, EEF1A2, LENG8, PSMB4, IGFBP7, GABARAPL1, CIRBP, IFITM3, RPS18, FHL2, TSC22D1, TNFAIP2, PRELP,
SERPINF1, PDLIM1, RPS11, ATP5F1D, H3-3B, TGFBR2, ELOB, NUCB1, C1R, RPS15A, GNB2, CPT1B, RPS26, EIF3L, HNRNPL, CST3, EIF5A, PINK1, GAS6, PRDX5, KCNH2, LIMS2, RPS5, PTX3, SNRNP70,
JUN, PTMA, EDF1, RPL24, ITM2B, CCDC69, ARF1, CES2, LAMB2, FAU, PLPP3, KANK2, RPL23AP42, RPS10, RPL27A, GAPDH, C4B, RPSA, MRAS, GABARAP, TMSB4X, GSTP1, RPS16, RPL7A, TXNIP,
GALNT16, IDH2, TM4SF1, EIF3K, C3, RPS15, TUFM, RPS17, TNS2, RHOC, PKN1, HLA-E, MTND2P28, SLCO2A1, COX8A, CSDC2, RPL18A, AQP7, COX4I1, BAG1, ZFP36, GPX3, RPS13, DKK3, PDK4,
RPL30, LGALS1, CALCOCO1, BTF3, ICAM1, PEBP1, NDUFA11, EIF3B, RPL23, TPM1, FTH1, PDK2, CKM, RPS24, CRYAB, MAGED2, RPL10A, HLA-B, TOMM7, AQP1, LMNA, RRAD, OS9, PKM, MYH7,
BCAM, PPP2R1A, ATP6V0E2, TIMP3, FABP3, DEPP1, CHCHD2, RAMP1, SLC12A7, RBM3, STOM, BCL3, CEMIP2, TAGLN2, HADHA, VPS51, HSPA1B, GABRE, LGALS3BP, PPP1R14C, ETS2, ACTC1, DDX39B, PLIN2, CD63,
BTG2, PPP1R1A, TMOD1, SLCO4A1, RPL29, MT1X, NDRG1, SGCA, MCRIP1, LTAP1, GADD45B, MASP1, EPAS1, PPDPF, WARS1, MAPKAPK2, YBX3, FIS1, COQ8A, RPL31, ENO1, GSTO1, C11orf96, RPL14, PGM1,
RPL35A, CDC37, CD99, BHLHE40, SLC25A4, TNNI1, MYL6, NDUFA13, SAT1, ALAD, HSPB1, MLYCD, RPL32, RACK1, MGAT4B, CALR, SH3RF2, RPL15, EEF1A1, RPL35, IGFBP4, PLD3, ST3GAL1, RPL9, HSPB8,
ETFB, ADPRHL1, MDH2, NOP53, LAPTM4A, RPS6, NCAM1, FTL, RPL13A, MGP, HLA-C, IFITM1, RBPMS, PARVB, EEF2, RHOA, RNF10, MT-ND2, RPL13, AFDN, SUPT5H, MAP7D1, GPS1, MAN2C1, RPS27A,
HIF3A, RPL3, ADAMTS9, FITM2, STUB1, PECAM1, EEF1D, H3-3A, APOD, CHCHD10, SRSF3, RAB11B, STEAP4, RPS23, RPL37, CFL1, P4HB, PLA2G2A, RPL9P8, ROGDI, MT-CYB, FUS

Down-regulated or lower (496):
DECR1, TOMM70, ADAM9, ENAH, VPS13D, OPA1, CALU, ACBD5, SON, NIPSNAP2, CAVIN2, QKI, DLD, SGCD, ASB15, MCCC2, PSD3, CLTC, SVIL, ATP6V1D, SYNE1, CLCN3, BZW2, BCO2, SAMD4A,
CD36, ALPK2, SORBS1, CRIP2, EIF3A, SYNPO2L, NDUFS1, MYH14, DMD, FYCO1, HIGD1A, TOM1L2, DBT, LDHB, MYL9, PALMD, HSPD1, PLIN4, PODXL, AC013461, EGLN1, CSNK1A1, NCKAP1, LMOD3, MTRNR2L1,
ADD3, MT-ND4L, DSP, PPARA, SUCLG2, CLIC4, TFRC, BTBD1, NARS1, SLC30A9, COL3A1, GHITM, TUBB4B, AC010970, CLIP1, YME1L1, HSPA9, MT-ND6, ZNF106, GOT2, AKAP13, CASQ2, CFL2, MYL12A, LMAN1,
LUM, LRRC39, EID1, PPP2CA, CPEB4, SPTAN1, SDHD, SKIC3, KIF21A, MT-ATP8, ZBTB20, MAPRE2, KANK1, DNAJB6, NDUFA5, NKTR, TAX1BP1, MYO18B, UQCRB, LMO7, GYS1, MAP4, ANK3, PALM2AKAP2, PDZD2,
TSPYL1, PDP1, CS, NPR3, ZC3H11A, RYR2, MBNL1, ITGAV, TACC2, LNPEP, TTC3, AFG3L2, KIF5B, PRKAG2, FGF12, HERC1, ABCA8, NDUFA10, TANC1, PCDH7, DLAT, CAMK2D, ITGB1, SMYD1, SCP2,
SYNPO2, TOP2B, NTN4, TUBA4A, LRRC2, FN1, RB1CC1, CTNNB1, LARGE1, PCYT1A, VCL, SCN7A, SMG1, HECTD1, ATP2A2, CSRP3, MAP4K4, SBDS, SMYD2, LGALS8, ASB11, PDHB, CKAP5, PREPL, PRKAR1A,
EIF4A2, APP, MYPN, ARHGEF12, SPHKAP, PKP2, HSD17B4, ZBTB38, ALPK3, SLC16A7, XIRP2, STYXL2, ARPP19, SERINC1, AGL, CXCL12, UBA3, MT-ND5, SF3B1, CAPZA2, PERM1, ATP5PB, KTN1, RCAN2, RAB9B,
DNAJB5, LPL, PPP2R5C, PPP1R3A, FEM1B, PTCD3, PCM1, HEG1, CH17-472G23, DNAJA4, TLN1, ABHD2, PPP1R3C, MTUS1, CTNNA1, LIMCH1, SEC23A, ACADSB, FHL1, HSPG2, NEBL, TMEM245, CCND1, GPNMB, COL12A1,
FAM120A, MEF2A, TECRL, OPTN, LRPPRC, HSPA8, LDB3, ARHGAP35, GRIP2, RABEP1, FASTKD1, RAB21, ACTA1, SRL, ANK2, DDX1, COL15A1, G3BP2, UNC45B, SRRM2, HNRNPA2B1, CSDE1, TNNT1, SPTBN1, MYOZ2,
ACTN2, KIAA0232, HSP90AA1, PDE4DIP, PDE3A, GTF2I, CLIP4, PRKAA2, CIPC, TRAK1, SCN5A, ANKRD1, SEC31A, ZNF664, IPO7, DDX5, CYCS, FBN1, MDH1, PPP1R12B, KPNA4, WI2-1896O14, CCSER2, ALDH6A1, HSP90B1,
PCGF5, EIF4G2, SDCBP, PLCL1, CALCOCO2, MYLK3, OGDH, NIBAN1, ARHGEF6, PPARGC1A, PTPN11, YTHDF3, PARM1, MYH7B, RMND5A, NRAP, TP53INP2, DYNC1LI2, DLST, LAMA2, SLK, WWP1, GOT1, KIF1B, PPM1A,
SUCLA2, NEXN, ATP13A3, ATP2B4, NEK7, PDHX, GOLGA8A, CDH2, AK4, COL1A2, ATP11A, WIPI1, CCDC80, YWHAZ, MRPL35, SCOC, SYNE2, ATP5F1C, TAOK1, KLHL7, PTGDS, PDE1C, ETFDH, INSR, PRDX3,
BDH1, SETD7, CCDC141, SORBS2, TBC1D4, PPFIBP1, DUSP3, SLC38A2, CAVIN4, FSTL1, CLIC5, TMEM182, LRRFIP2, SLC38A1, SLMAP, PJA2, RANBP2, MYL2, MAFK, CELF2, XIRP1, HHATL, SYNM, CCT8, ZYG11B,
ACSS1, CCND2, FXR1, DNAJB4, ZEB1, CKMT2, RBM24, HADH, AK3, ITGA9, CAB39, NUCKS1, MTPN, EXOC6B, GRSF1, USP9X, SSR3, DMPK, DDX17, GJA1, CAST, PAPOLA, ACAT1, RNF150, AFF4,
HSPB6, DST, ATRX, TRAK2, MTRNR2L8, KLHL24, VEGFA, PDHA1, FILIP1, EHBP1L1, PKIA, USO1, ZFAND5, MPC1, UGP2, ABCC9, SH3GLB1, THSD4, EPM2AIP1, CACNA2D1, PHLDB2, FBXO40, PAM, SLC25A30, IMMT,
SDHA, ARHGAP5, RBM20, CMYA5, JAK2, ADCY6, ASAH1, NHLRC2, CALM1, NBR1, ACADM, MTRNR2L11, SLC25A36, RABGAP1L, CD46, SH3D19, PCMTD1, CAV2, OBSCN, AKAP6, USP47, GOLGA4, UBE2H, PFKFB2, TMX4,
STARD7, IGFBP5, LAPTM4B, GATD3, CAP2, CPNE3, ARFGEF2, PLEC, FLNC, VWA8, GOLIM4, LAMC1, ST13, MSRB3, KCNIP2, FOXN3, NCOA4, WDR26, UQCRC2, RDX, NPY6RP, SLC8A1, NNT, PLN, ATP5F1B,
TXLNB, HDLBP, CALD1, TCAP, PDLIM5, RETREG1, ATAD1, SLC16A1, WNK1, USP13, PSME4, HIPK2, PAFAH1B1, USP28, NR4A1, NPPB, RAD21, MPDZ, ANKRD2, SMPX, RHOQ, OXCT1, EIF1AY, UBR3, PALLD,
SDHC, NF1, MYBPC3, TENM2, RGS5, SLC25A12, STRN, PPP2R3A, SLC5A1, TSPAN9, PPP1CB, TEAD1, TLCD4, MTFR1L, FSD2, ATP5F1A, MT-CO1, MT-ND4, MYOM1, MBTPS1, PFKM, NOAZFP, ARL6IP5, ATP1B1, NDUFS2,
HSPA4, KLHL31, GBE1, LPP, CANX, MTRNR2L12, HSP90AB1, AHNAK, IDH3A, MACF1, FLNA, EIF5B, LMOD2, HRC, FAM168B, DCAF6, PPM1K, TNNI3K, PPTC7, TNNI3, KCTD9

Study: GSE67812
